BRD-K19220233_JNK-9L_MDAMB231_3_h_3.33_um
Homo sapiens, Harmonizome dataset LINCS L1000 CMAP Signatures of Differentially Expressed Genes for Small Molecules

Set type: small molecule perturbation
Association: gene-small molecule associations by differential expression of gene following small molecule perturbation
Measurement: gene expression by L1000 assay

Increased expression (58):
1060P11.3, ALDH5A1, AMDHD2, AMIGO2, ASPN, CAP2, CAV1, CAV2, CDH2, CDH6, COL3A1, CRYAB, CXCL6, EIF5A, FABP4, GPX3, GSAP, HAPLN1, HIP1, HLA-DPB1, HLA-DRA, IFI6, IFITM1, IFITM3, IGHM,
LAPTM4B, LPL, LTA4H, LTBP3, ME1, ME2, MMP7, MXRA7, NME4, P3H4, PECR, PEG3, PIPOX, PLAT, POSTN, PPBP, PSPH, RBP1, RUBCNL, SCD, SEL1L3, SERPINA5, SERPINE2, SMARCA1, SULT1A1,
TFPI2, TMEM45A, TNFSF10, TNNT1, TPGS2, TSPAN13, TSPAN7, TXNL4A

Decreased expression (154):
SLC20A1, DUSP10, TASOR2, MAFB, GDF15, SMAD7, PTGER4, VCPKMT, CRABP1, BCOR, IER3, SLC19A2, MAD2L1BP, TENT5A, SMAD1, RPP38, SLC2A3, CLP1, CDC25A, ADO, DYRK2, PRDM2, WLS, DSP, INSIG1,
RNF111, CITED2, BAG5, AURKA, CD99, IVNS1ABP, GTF2B, SFRP1, KRT14, SGK1, ZCCHC2, SERTAD2, GNAS, IRS2, GEM, SPRY2, YTHDF1, CNOT4, PTPRO, IER5, BTG1, NUP62, CHSY1, RNF113A, DDIT4,
SOCS1, ISG20L2, JUN, SLC5A3, FEM1B, FBXL12, MAPK6, LTF, FUT4, ACBD3, SNRK, MYC, MARCKSL1, TFAP2C, ZFP36L1, NTRK2, SLC25A46, ZFP36L2, CEACAM5, TOB2, KDM6A, GADD45A, WEE1, KRT13, ARL4A,
ETS2, POLR1C, RHOB, H2AX, FXYD3, NDRG1, ZNF267, JMJD6, PELO, BMP4, HES1, ARL4C, RPL37A, NGDN, CR2, MCL1, SRSF7, CDKN2AIP, DDX28, ATF3, CCNE2, ZNF12, RBM15, TSC22D2, HIC2,
DCLRE1C, ARID4B, PPM1D, VGLL4, MTF2, DUSP4, KLF5, ADM, CCNF, NFIL3, AHR, DUSP5, SHOX2, BAMBI, GSPT2, PFKFB3, FBXO34, XBP1, ADRB2, SLC30A1, MAT2A, NEFM, RLF, SERPINB2, KDM5B,
HMOX1, EGR2, FEM1C, CD24, SINHCAF, FADD, KLF4, SIK1, ZNF107, FZD7, FOXF2, GADD45B, NR4A2, ATP5F1C, TIPARP, BTG2, TUBA4A, MAFF, IER2, DUSP6, HILPDA, PHLDA1, CDK5R1, CLU, NRN1,
NUP58, HOXA1, ATXN7, CDCA4
